Set: vitamin c_homo sapiens_gpl6884_gse16590
Species: Homo sapiens
Database: Harmonizome dataset GEO Signatures of Differentially Expressed Genes for Small Molecules
Study: GSE16590
Link: http://www.ncbi.nlm.nih.gov/geo/query/acc.cgi?acc=GSE16590
Set type: small molecule perturbation
Association: gene-small molecule associations by differential expression of gene following small molecule perturbation
Measurement: gene expression by microarray

Increased expression (970):
NAE1, RPL10A, SPATS2L, EDF1, STC1, FDFT1, H3-3A, RPS7, PIGP, HNRNPK, VIM, NFKBIA, PTOV1, MTX2, USP5, IARS1, SFXN1, RPS18, COPS7A, NUCB1, PGAP6, MAGED1, SPC25, MOB3B, OTX2,
RPS26, IGF2BP2, CALM2, CASP2, MCM3, ACTR2, PRNP, BTG3, GRM4, PPP1CB, ID3, SRSF5, RPL35, MT1A, SCD, PSMC1, SET, FOSB, NT5DC2, LAP3, DNAAF5, FBXO5, AP2S1, SNRPG, ITGB1,
DDX5, LAIR1, ZNF207, CLEC11A, MARS1, NDUFS5, RPL19, ACTG2, STMN1, NUP153, NPM3, TGIF1, ARPC2, CTH, ATP5F1A, MRPL21, BTBD3, PFN1, SRP14, EIF4G1, RPL39, POLR3C, H4C3, CITED2, GRPEL2,
ACTG1, SMG7, ARF5, GLUD1, RPL12, ACTL6A, LSM3, DNAL4, SUPT5H, NDUFV2, YWHAQ, CHTF18, IDH1, EP300, CDCA8, COL3A1, NIBAN2, PPAT, RTN4, GART, XPC, TXNDC12, CYBRD1, TMEM98, DDX39B,
DSTN, DHX9, CD44, SERPINE1, LSS, RPL24, DUSP1, EPCAM, UQCRHL, CFAP298, NCAPD2, CPVL, CHLSN, RANBP1, RPL36, MCM5, CSE1L, NPPB, ACOT13, DCAF15, MRPL3, PRIM1, TOP2A, C11orf96, SETD1A,
IGF2BP3, WBP2, SALL2, G6PC3, CA11, STARD7, GRB7, AGBL5, PPP2R1A, CRMP1, YAP1, TMEM123, ARMC10, CKAP4, UBE2S, SKP1, SNAR-A1, COMMD4, AHCY, ANXA2P1, SRSF2, PDCD5, XBP1, RHNO1, EIF4A3,
COPB1, LOXL4, RRM1, HJURP, NAP1L1, EIF3H, TFDP1, PUM3, MID1IP1, PA2G4, NDUFA3, OARD1, PTPN14, SERPINE2, UBA1, ASS1, CLIC1, ERRFI1, JUP, IER3, CALM1, IGFBP5, SACK1D, ASCC3, LOX,
RAD23B, CEBPZ, SHISA5, PLS3, LOC407835, TFPI2, NTM, XRCC6, UBB, ISCU, SRBD1, BSG, MACROH2A2, ARL6IP1, H3-3B, BRI3, WLS, TAF12, NPEPPS, EIF3F, RPS10, MRPL24, TTK, BUB1, CKAP2,
CKS2, GPAA1, ANXA1, TRMT5, HMGCR, SLC1A5, RGS2, CHD4, HS3ST3A1, NDUFB3, MELK, CHIC2, SDCBP, POLR3B, METTL5, GLO1, SNRNP70, MYH9, TBC1D7, NIBAN1, GPC4, RPL26L1, NUSAP1, GAPDH, RARRES2,
TUBA1A, SARAF, ATP6V1D, DPM1, PRODH, NLRP2, VDAC1, SLC4A7, VBP1, PRRC2A, BUB3, CXCL8, EBNA1BP2, FOXA2, ING2, ARHGAP19, NUP214, SLC25A23, EIF3B, SRSF3, ACTB, DUSP6, SLC25A1, MAP4K4, SAPCD2,
RAD23A, UBE2E3, CIAO2A, CSNK2B, UBALD1, CMAS, DDX1, CAP1, XAB2, EIF4H, HPRT1, DDT, UGP2, MCM2, PALS2, RPS12, NTPCR, AGRN, MTA1, NT5C3A, APEX1, CTNNAL1, TACC3, ESYT2, BEX1,
DAG1, PAIP2, PFAS, CFAP95, DACT1, PELP1, PCLAF, HNRNPH3, MT2A, GIPC1, HSPA1A, CCT8, GSTO1, PPHLN1, UQCRFS1, TP53, SPCS1, RIDA, KEAP1, HIBADH, SSBP1, ALDOA, ATP5F1EP2, DCN, KIFBP,
GAS6, ACTN1, PFN2, DKK3, TNC, DIPK2A, FAT1, TPGS2, SIRT5, GRINA, NTS, CPNE3, AP2M1, SMC3, H1-0, EFHD1, CDC20, NREP, KDM1A, FOS, FLNB, EIF2S3, NPTX1, MCM4, XRCC5,
SH3BGRL, MAP1S, TWSG1, KPNA2, CDC123, SERF2, TUBB2A, NUP93, RPS26P11, PIM2, RN7SK, PSMA4, RPS21, HNRNPD, TAMM41, MACROH2A1, SRPX, YEATS4, MRPL12, PABPC1, PSMG1, NCAPG, SORL1, SGO2, PLGRKT,
DDX21, VCL, PCGF2, ATP5PO, MSX1, CAV1, PYM1, GPX4, CCDC59, NUCKS1, STAG2, SUPT16H, FASN, NUCLEOLIN, LITAF, ADNP2, MSMO1, FKBP3, TGFBI, CAVIN3, ARF3, PRPF8, ERCC1, BTG1, POLR2I,
TCEA2, NCOR2, HMGB2, SRM, MRPL23, NBN, KLF2, TARS1, SHC1, SF3B1, EMP1, YARS1, CTHRC1, SHISA2, CALD1, METAP2, CHCHD2, JUN, COXFA4, TMEM230, NES, ZNF644, TUBB4B, BIRC2, ODC1,
BEX2, PPP1R15A, STAU1, KLF6, PSMG2, MAPRE2, GTF2E1, RPS29, NLGN4X, TSG101, CEBPB, PMAIP1, HMGCS1, RACGAP1, PGAM4, PLAT, CISD1, ATP5F1C, MGRN1, HAT1, THAP12, APOE, ARL4A, RBMX, ACADM,
SLC7A5, BRD3, PABPC4, SVIL, SERPINH1, AURKB, ATP5F1D, CCN2, INSIG1, RPL13AP20, COX8A, OCIAD1, WBP1, H2AX, YWHAE, PRDX1, SLC7A8, FZD2, AARS1, IGFBP4, MMADHC, CKB, CRABP1, TPX2, COX6B1,
AKT1, HSPA1B, CKAP5, ERBB2, HECTD1, CKS1B, IRS2, MYH10, QDPR, COL6A3, GOT2, HSPA8, TSC22D1, VGF, SGK1, KLHL5, HDGF, POMP, SKIC8, CCDC34, PSMD14, TTC3, TMEM14C, ACTN4, SNRPD2,
MTCP1, CST1, FTL, TOMM20, LIN28A, HSPB1, ADIPOR1, RPS27, SRP9, OSTCP2, MARCKSL1, RPL6, AKR1B1, OSTC, BCL7C, NCKAP1, CDK1, FANCD2, SSBP3, CCT6A2P, ZIC2, ACAT2, ARPC1A, BRIX1, BBS9,
ADGRL1, RBBP8, ESD, NFKBIZ, BCL2L1, GLIPR1L1, FAHD2B, SPA17, SLC2A3, SRSF7, WASHC5, TMEM126A, LDLR, CIRBP, DERA, ATP5PB, ILF2, RPL11, ADSL, RPS15A, MT1F, RPLP1, FAM234A, CDC16, RPS27A,
POLR2A, PITPNC1, EFTUD2, NDUFA11, ARHGDIA, MCL1, CDK4, STK26, SOD2, EGR1, UBE2C, THBS1, GPX1, ACLY, FRAT2, ABLIM1, ATP6V1B2, LDHA, ALDH7A1, C17orf58, SSB, PTPN12, RPL38, ZYX, GMNN,
SFRP2, CLEC2D, HDAC2, CAPZA2, TMEM158, FAAP20, KPNB1, SAT1, NFE2L2, ST6GAL1, USP10, SNRPA1, RPS4X, AURKA, NSF, CTPS2, BASP1, HNRNPUL1, KLF4, CTPS1, AK4, ASMTL, EIF3M, DCUN1D5, EWSR1,
WNT5A, SOX2, CCND1, SNUPN, PRKAR1A, GINS2, MAD2L1, HNRNPM, LEFTY1, ZNF462, GPC3, LANCL1, CANT1, SF3B4, NT5DC1, YWHAB, CCT7, NMU, CCDC90B, BEX3, RPS14, DYNC1H1, RPA3, TRIM24, TLE5,
BST2, NAT10, MCM6, CUTC, MTHFD1L, EIF3D, CST3, SMARCB1, GNPDA1, GNAI2, NFU1, ASNS, RPS28, PIMREG, MRPS21, PLTP, SLC25A3, GMPS, NECTIN2, C1QBP, TIMP2, YTHDF2, STYXL1, CCNA2, S100A6,
DIAPH2, MYADM, MDH1, NOP56, TMBIM6, KRT18, ACY1, USP14, MIS18BP1, LDOC1, LAPTM4B, XPNPEP3, SRSF9, PSMC6, ASH2L, CCT2, GNAS, BGN, TFG, SNRPC, CLSTN1, FNTA, DRAP1, FKBP1A, MPRIP,
SOD1, DEGS1, CTXN1, CTSB, WEE1, SF3A2, LGALS1, ACTA2, CFAP68, HSPA9, HNRNPAB, RERE, EIF4A1, EXTL2, KDM5B, CTSC, FHL2, DNMT3B, SRSF6, AP3B1, SLIRP, TUBA1B, NUP155, CWC15, ELOC,
SLC20A1, KIFC1, OAT, ACOT7, CLDND2, ANXA2, MRPS30, JUNB, PPDPF, FEZ2, GARS1, PTMS, EEF1A1, GATD3, INA, SPARC, PPP1CA, SCOC, UCP2, ETFB, SMARCC1, ADAM19, RABAC1, GET1, SCG2,
PSMD10, ATF3, RMI2, GTF2A2, DYNLL1, UBE2Z, KPNA6, PKM, ESYT1, CNN3, ADAR, GLRX3, CHCHD10, FGF13, PLAUR, SPG11, UNG, RPL34, CXXC5, CLPTM1, DHX29, TEAD2, EIF3I, MRPL2, ALG6,
MN1, COL6A1, SELENON, RTL8C, COL1A2, RBM42, ARMCX2, TAGLN2, NEDD8, IMMT, TUFM, SRRM1, API5, CCNB2, SQLE, INO80E, RRAGA, PSMB4, PANK1, PSAT1, ATP2A2, DPY30, MRPS27, SKP2, RBBP7,
PSMD12, CCN1, ORC3, NME1-NME2, CNTNAP2, GCAT, TRIM28, POLR2G, EIF4G2, SEPHS1, GYG1, CTCF, HMGN2, TMEM64, RRAS, EIF5A, DPY19L1, BTF3, MGST1, RCN2, FABP5, NET1, RBM12, ATP5ME, METTL27,
CYB5B, SRP68, KIF20A, DCAF7, DDIT4, IFT38, PHLDA1, H1-10, NUP188, TRIB1, HMGA1, RPL21, RPL3, RMI1, UBC, MBTPS1, BHLHE40, WASHC3, BANF1, CDKN1A, TCEAL9, WARS1, RIN2, PRRX1, SYNCRIP,
UBAP2L, EIF2A, FADS1, RPL10, APEH, PWP1, PTGS2, BBX, XPOT, MANBAL, H3P6, RAVER1, RPS23, CLDN11, TCF12, NSA2, DHX36, PIM1, UBP1, MTOR, CDC42BPB, GGA1, AGPAT1, BZW2, HNRNPL,
HSP90AB1, KLHDC9, ENY2, PCDH18, DNPH1, CETN2, NT5E, COL1A1, EEF1B2, CHN1, PRC1, IGFBP6, COL6A2, NME1, PPP2R5D, UQCRQ, ATP5PD, MMP1, MRPL40, PTPN1, GEMIN2, GREM1, PDE4B, KIF11, H2BC12,
EXOSC6, RHOC, PCBP2, MT1G, MT1E, SFRP1, ANTXR2, ANXA5, TPM2, EIF1, MAP2K2, PSMD1, OSER1, TEK, PRPS1, YPEL5, BABAM2, VASN, TYMS, PSME1, MAPRE1, MLF2, NR4A2, SNHG5, HIGD1A,
SH3BGRL3, RPL30, PPIL1, ARID3A, DNAJC7, NDUFC1, MYL12A, PSMD6, SLC7A3, CDCA2, DUSP5, CLNS1A, CDC25B, DHRS4, RNF26, PAICS, AKIRIN2, TK1, CLIC4, TMEM209, RPSA, NDUFB6, COL9A1, BOLA3, TCF7L2,
PEBP1, EMG1, GPN1, PRDX5, PLPP1, RALY, PCK2, MED16, CUEDC2, IGFBP7, STOML2, XPNPEP1, GPBP1, SIAH1, TXN, TGFBR2, H2AC18, TUBB4A, MTPN, DCBLD2, GDF15, SACK1H, NUP160, CLASP1, DHCR7,
TOP2B, ZC3H4, HSD17B12, H2AZ1, ALPG, MYL12B, HNRNPA0, TUBB2B, KPNA3, COLEC12, HSP90AA1, H2AC20, HMMR, TFRC, UBQLN1, WBP11, KIAA0319L, SNRPF, TAX1BP1, SAC3D1, ZBED1, ATP5MC1, YBX3, HSPD1, GAMT,
CLIP2, RPL18A, GNG11, FZD7, DLGAP5, HDGFL2, TMA7, JUND, MDK, NBL1, ITM2B, CSRNP1, ARHGAP21, ANOS1, SPOCK1, EPN1, TM4SF1, HINT1, METTL3, SLC3A2

Decreased expression (356):
KIF1A, PRDX6, PGK1, SPDYE8, CCR6, RPL41, ZNF486, CNOT11, TAGLN, MARCKS, FBL, LILRB3, DHX15, RPS16, TPI1, FAM50A, MSH3, CDC26, B4GALT5, WASHC1, ARL2, MRPL37, SLC25A5, AIRE, CYC1,
SLC75A1, CAMLG, AKR1D1, PSMB6, HCFC1, PGM1, NPC2, PIK3R2, VASH2, AEN, ITM2A, PRDX2, HSP90B1, USP9X, CRKL, LAMA5, ARHGAP33, NCOA4, RPL13A, DYNC1LI2, CREB1, TMEM145, OAZ1, SLC2A1, MIF,
ERP29, ARPC3, RANGAP1, GLG1, CATSPER2, DNAJB6, DAPP1, SMARCA4, COX5B, PUS1, CXADR, AASS, VEGFB, MANF, LSM7, ALKBH5, TNFRSF10B, UCKL1, ENO1, SEPTIN2, TMSB10, CTNNA1, SLC25A51, PFDN5, IFITM3,
RAB17, EIF3E, NPIPB3, FAU, SSR4, HAND1, ZNF549, NOP10, PNN, NDUFS8, DNAJC28, DBNDD2, GSTP1, SLC44A1, TPM3, FARSB, TCAF1, ALPL, MTFP1, PRXL2A, HSPE1, SLC16A12, ARID3B, PDCD7, PODXL,
VAMP8, CYB5A, IFITM2, TMEM256, ZNF22, IGFBP2, PDHB, EZR, EEF1A2, PCBP1, PSMA6, ZFP42, SOX8, EIF2AK1, GARIN5A, INIP, TPT1, ROCK2, ATIC, TMEM126B, HNRNPDL, NME4, RNASET2, RDH11, SSU72,
DKC1, PLIN3, NPM1, BOP1, RPL27A, SPINT2, RPS15, PGRMC1, PPM1B, RPS24, IL18, QARS, CS, GTPBP3, USO1, NDN, MRPS6, ECHDC2, RPL15, PLBD1, GLDC, MRPS12, LCMT1, GATAD2A, CLCN7,
PTPRF, RPS17, RPLP0, CDC14B, ZSCAN10, RPP21, CSNK1E, KCNK12, RAC1, FAM162A, YWHAH, SOX15, DNMT1, POLR1D, ARGLU1, GJA1, CCNI, IMPDH2, SNURF, RPS2, LSM2, BAMBI, RPL8, RPL4, RPL36AL,
KCNH6, GSPT1, SNRPN, CNBP, SMIM14, LPP, XTBD1, LOC613037, LDB2, CHSY1, ADD1, PTGR1, CDC37, RPL32, DDX39A, SLC7A5P2, PNPT1, GRAMD1A, RPS9, BANP, COPB2, SCG5, AHR, RPL5, PLSCR3,
STK24, TMED3, GABPB2, SELENOS, PDCD2, RPUSD4, ZNF430, HGS, ABCF1, RAB3IP, MYL6B, IST1, RPS3A, SHCBP1, AURKAIP1, DDX51, PTBP1, GSTO2, LILRB1, GTF2E2, ATP1B3, TMEM59, OCIAD2, SF3B6, TKT,
ITIH5, UCHL1, LOC728554, IFITM1, CAPN1, TUBA1C, TPM1, PSAP, ITM2C, FAM177A1, ITGB5, ATP5PF, TMEM258, UBE2M, TUBG1, MAT2A, MKRN1, ARHGEF10, BCKDK, TRABD, PCMT1, LOC729603, BAX, LRRC74BNL, PDPN,
SLC16A3, DPYSL3, POM121, SMS, CFL1, L1TD1, GSTM1, POU5F1, CASP3, SF3A3, DDB1, PRDX4, RPL27, RWDD1, CD24, S100A10, PYGL, TMSB15A, DPPA4, PPP1CC, ECI2, INF2, MATR3, MRGBP, MIB2,
GLRX5, RPL31, GLTP, JMJD8, RPL7L1, OGT, ITPR3, PNISR, EGLN2, SNU13, POLE3, YWHAG, RNF7, SNORD13, TPST2, PLIN2, SUGP2, HDHD5, PPM1G, ZDHHC8, COMMD6, EIF3L, SRRM2, THY1, SUMO2,
PLAAT3, CFAP418, MDH2, WDR72, SLC44A4, ZNHIT3, CNDP2, RALA, PHGDH, CSTF3, RPS3, SNHG32, F2R, CD81, AMD1, LTA4H, SORD, CDAN1, RPS6, HTATIP2, ORC6, MCM8, GJC1, PTK2, NOP53,
UIMC1, COX6C, RPL35A, ALDH9A1, SRRT, EEF1D, QPRT, CBS, HK1, RPL13AP6, LEFTY2, RPL17, MFGE8, EDNRB, RPS11, STC2, JTB, ANP32B, TUBB, SPG7, PDE4C, CORO2A, FKTN, UBE2D3, CCND2,
PRSS8, PRR13, ACTC1, SNX3, SINHCAF, RBPMS2
